FSH
Rattus norvegicus, PTMsigDB

Category: sites that change under a treatment, curated by PhosphoSitePlus

Proteins with sites that go up (4):
- Creb1 (cAMP responsive element binding protein 1): S133 up; PMID 11498542, 17283241
- Gja1 (gap junction protein, alpha 1): S368 up; S365 up; S369 up; S373 up; PMID 16474210, 12417300
- Mapk3 (mitogen activated protein kinase 3): T203 up; Y205 up; PMID 16020477, 11498542
- Q6LED0: S10 up
